Organism: Homo sapiens
Source: Enrichr library Sciplex Drug Perturbation Signatures 2025
Set type: genes differentially expressed after treatment with a drug or compound
Resource: https://jaspar.elixir.no/

Up-regulated or higher (499):
GABRB3 LARP4 PHAX TNFAIP8 AGR2 KLHL5 KIAA1671 FER TRAF3 TM9SF4 ERICH1 ZDHHC20 PKN2 IL17RA OSMR KIAA0319 RACK1 MARCHF6 MYO9A PIK3C2A GSE1 SLC35D2 PLEKHA7 ZNF33A MAP3K2
CPLANE1 NSD2 TMEM165 REV3L KIF13A YAP1 VCAN DSCAML1 FOXJ3 GBE1 AHCTF1 AHNAK PAFAH1B1 HGSNAT RPTOR BIRC6 GTF3C2 SEC24A TDRD3 FGA TRAPPC10 DPYD LRMDA CYP20A1 LRRFIP2
CACNA1D ARHGAP26 ROBO1 SLC38A2 IDE RIN2 GOSR1 DPY19L1 MTUS1 BZW2 SMURF2 NINL JMJD1C ARID1A TMEM65 PSME4 SAMD4A FNBP4 MCU GDI2 TSC22D1 KMT2E SOS1 FN1 YWHAE
KDM5B TMC5 TPM1 PTPN21 CHD6 TBL1XR1 SKP1 GDA ARID1B BAIAP2L1 TTC28 FBXW2 BPTF CADM2 PTS RBMS2 PTK2 PAPSS2 PRSS3 STIM1 GPRIN3 PHLPP1 CEP112 TUBGCP5 ETFA
GCFC2 PPP1R13B TAF1B PREPL ATM COA1 UPF2 MAML3 IRS2 ANKRD27 USP36 ACOX1 SCAF11 TMPRSS4 LONP2 SUPT6H RIOX2 CCDC57 SUPT16H TMTC2 ENAH MORF4L2 CRTAP STRN APP
RBMS1 RBM33 ATL2 IBTK EIF5 SBF2 TGFBR2 ADGRV1 PLAUR RNASE3 HBP1 CACNG8 RPL23 SEMA3C CALU AKT3 AGAP1 FTO NRP1 ATOSA TRPC4AP WDFY3 PDE8A ERC1 STXBP5
PCYOX1 URI1 DCDC1 DIAPH2 NF1 PAPPA EVI5 ATP2A2 NT5C2 AFF1 PTPRK ENOSF1 ADAM9 PTPN12 MAPK6 RAB2A MUC5AC TNPO3 GOLM2 CDKL5 CHGB SRSF4 ASXL2 PRKCA ZFAND3
ANK3 PPCDC PTBP3 SH3RF1 ALCAM RPS13 FOXN2 TAF1 CFLAR ABCC3 RRBP1 VKORC1L1 ARB2A PTPRM XRN1 MBOAT7 KATNIP ARHGAP17 KCNT2 GNPDA1 CABIN1 FGB DENND4C PPP1R3B SPATA6L
LRP1B BMPR1B FBXO16 PJA2 RAP1B ARHGAP12 MUC13 PRKD1 CSTPP1 ZNF644 LPGAT1 FRMD3 TET3 USP48 AXL YIPF4 EML4 FAM107B KPNB1 SGPL1 RAB1A ZZEF1 ADAMTS10 JARID2 SND1
TM9SF3 RNF217 CDC42SE2 IKBKB DOCK1 CNKSR2 PDLIM5 AP4E1 TMEM87A ARF4 TRAPPC9 GMPS NSMCE2 STRN3 RSF1 TFPI RPS6KA3 PCED1B SNAP25 PIAS1 NOSTRIN ANKRD50 TRERF1 BAZ2B KIAA1549
EGLN1 RPAP2 DENND5B GRID1 ST6GAL2 RELB AKAP12 ANXA2 FBXL17 MED13L MLXIP CCDC142 CA12 AREG IL1R1 MITF IGSF1 LARP1B DIP2C UACA TCP11L1 COL4A3 THSD4 CORO2A GFPT1
PON2 TRPC1 HLCS PTPN14 GGNBP2 IRS1 NOP53 SOX4 PPFIBP1 TADA2A GTF2I ATP9A CFH LATS1 FGG CNOT6 FNDC3B ZNF33B KMT2C SGPP1 RSBN1L HMBOX1 WNK1 SEC24D BMP6
CP MYO18A PITPNC1 ARIH1 PNISR EPS8 METTL16 LGALS3BP RAP1GDS1 CUL3 SLC25A2 LIMCH1 SH3D19 GPCPD1 PLA2R1 GPATCH8 TBX18 USP8 RNF213 H3-3B LRRC41 HDAC8 SOS2 KANSL3 VPS35
IGFBP3 ELMO1 PRKD2 MYADM ZMYND8 WSB1 UBR5 MEF2D ATXN10 FOSL1 PDZD8 SCAMP2 TANC2 PDK4 PYGB KIF13B PRPF40A SETD2 NFKBIZ CSNK2A2 CREBBP CAMSAP2 CNTNAP3B TRPM7 NR4A1
NUP54 UBE4B SPATS2L CLTC APPBP2 GNAQ SREK1IP1 SLC35F3 ZMYM2 SERPINB1 HPGD PRDM2 SEPTIN6 PSME3IP1 GOLGA4 TRIM33 FILIP1 WASL ARID2 TULP3 KYNU ANXA7 DUSP16 TJP1 ST3GAL5
COL5A2 MGLL EXOC6 SVIL FCHO2 OSBPL1A ARF1 ERC2 MICU2 CYP3A5 MTHFD1L SPAG9 LRCH1 M6PR PHIP PLCB4 KMT5B MCM9 LRP5 EIF3H LMCD1 THSD7A PCNX2 FARP2 PDS5A
PDE8B GOLPH3 CEMIP2 ERN1 EPC1 KANK1 THADA PIBF1 PLA2G4A TMOD3 ENSA PDXDC1 PEAK1 DOCK5 RHPN2 NRG1 ANKRD44 MYO1D LANCL1 CASK PMEPA1 LARGE1 CPSF6 SDHC ZFR
ADGRG6 FBXW11 UNC13B SLTM TMEM263 RAP1GAP2 SEC63 TM4SF1 UIMC1 TSEN2 PSD3 PUM2 SLC49A4 OPHN1 SLC35F5 CLOCK PCDH9 TRA2A FNDC3A FOXP1 SCRN1 CHKA TBC1D9 SSH1 PM20D1
RHOBTB1 ITCH GNB5 BAZ1B ESRRG SRPK2 PTPRS SERINC1 GALNT15 NRAS HUWE1 TBCA FBXO11 SFTPA2 SKAP2 CSGALNACT1 RBM39 DSTN RARRES1 ST3GAL1 RBPMS ITGB5 KIFC3 CSPP1 BICC1
NUCB1 HNRNPLL PLCB1 PSMB7 PDE1A BMERB1 DMXL1 INPP4A ARHGEF28 HSPA12A USP34 SEL1L PGK1 MUC5B DUSP5 EIF3A NAA50 LGR4 PPP2R5C BCAS3 HIBADH VEZT LRBA SMURF1

Down-regulated or lower (500):
ABCC1 ABCC2 ABCC4 ABTB3 ACACA ACBD5 ACLY ACTN4 ACTR3 ADCY9 AFG2A AFG3L2 AGPS AHCYL1 AK1 AKAP10 AKR1B1 AKR1B10 AKR1C1 AKR1C2 AKR1C3 ALDH1A1 ALDH3A1 ALDH7A1 ANAPC11
ANKIB1 ANKRD17 ANKS1A ANXA1 AOPEP AP2A2 APBB2 APMAP ARHGAP5 ASCC3 ASH1L ASPH ASPM ATAD5 ATE1 ATIC ATN1 ATP1B3 ATRN ATRX ATXN2 AVPI1 B4GALT5 BCL2L1 BDP1
BLMH BLTP1 BRCA1 BRD4 BRF1 BTN3A3 C5 CALD1 CALR CAMK2D CAMK2G CAMKK2 CAMKMT CAPNS1 CATSPER2 CCDC88A CCND1 CCND3 CCT4 CD151 CD44 CD63 CDC27 CDC42BPB CDC42EP4
CDC50A CDK19 CDK6 CEACAM6 CENPE CENPF CENPP CEP170 CEP83 CEP85L CERS6 CHCHD2 CHD3 CHD9 CHST11 CKAP4 CKS2 CLASP1 CLIC1 CMC1 CMIP CMSS1 CNNM1 CNTN1 COMT
COX8A CPAP CPLX2 CPT1A CTNNA1 CTSD CUX1 CYRIB DAG1 DAPK1 DCTN1 DCTN5 DDX46 DEAF1 DHCR7 DHX15 DHX33 DIDO1 DLGAP3 DNAJC5 DOCK10 DOCK3 DROSHA DSG2 DST
DTL DYNC1H1 DYNC1LI1 E2F3 EDF1 EFL1 EIF2AK2 EIF4G1 EIF4G3 EIF5B EMP3 ENO1 EPHX1 EPN2 EPRS1 ERBIN ERRFI1 EXO1 FADS2 FAM13B FANCI FARS2 FDPS FGFR1 FLNA
FLNB FLVCR1 FMNL2 FNBP1 FOXK2 FOXN3 FRAS1 FTH1 FTL GAK GALM GAPDH GCLC GCLM GCNT2 GDNF GINS1 GLIS3 GPC6 GPRC5A GPX2 GRAMD1A GRB2 GRIN2B GSPT1
GTF2IRD1 GTF3C5 HACD2 HACD3 HADHA HECTD4 HERC1 HERC2 HERC4 HFE HIBCH HIF1A HIVEP3 HMGB1 HP1BP3 HSP90AA1 HSP90AB1 HSPD1 HSPG2 IER3 IGFBP4 IMMP2L INPP5B INTS7 ITSN2
JPT1 JUP KDELR1 KDELR2 KDM2A KIAA1958 KIF11 KIF18B KIF4A KIRREL1 KMT2A KNTC1 KPNA6 KRT18 KRT7 KRT8 KRT81 KTN1 L2HGDH LARS1 LDAH LDLRAD3 LMNA LPP LRP10
LRPPRC LSM12 MACF1 MACROD1 MAP1B MAP2K4 MAP3K13 MAP4 MAP7 MAST2 MAST4 MCM4 MCM7 MDM2 MDN1 MED13 MEGF9 METTL15 MGAT5 MGST3 MIS18BP1 MKI67 MLLT10 MLLT3 MPG
MPRIP MPZ MRPS11 MRPS18B MSH2 MSI2 MUSK MYO10 MYO1E MZT2B NAA25 NAMPT NCOA2 NCOR2 NDUFS1 NDUFV1 NEDD4 NEDD4L NFAT5 NFE2L2 NFIA NLGN4Y NPAS2 NQO1 NR3C1
NR5A2 NR6A1 NRCAM NRDC NSD3 NSMCE1 NUCKS1 NUDC NUMA1 NUP153 NUSAP1 OSBPL10 P4HB PACS1 PARD3 PARD3B PARN PAWR PBX3 PCDHB16 PCSK7 PDE10A PDE4B PDE4D PDIA6
PDPR PEBP1 PFN1 PHGDH PHRF1 PIK3C2B PIP5K1A PKM PLCH1 PLEC PLEKHA6 PLPP1 POGZ POLR2A POLR2L POTEF PPM1D PPP1CA PPP1R12A PPP6R3 PRDX1 PRKDC PROSER3 PRR11 PRRC2B
PRTG PSEN1 PSMA3 PSMB5 PSMC4 PSMD3 PTGES3 PTOV1 PTPN4 PTPRG PUS7 QPCTL R3HDM1 RAB10 RAB33B RAD51B RAD9A RALY RANBP10 RARB RBFOX3 RBM15 RBM25 RBM47 RECQL
REEP5 RFX7 RNASE1 RNASEH1 RNF103-CHMP3 RNF149 RNFT2 RPH3AL RPL19 RPL37 RPL8 RPLP0 RPLP1 RPS18 RPS29 RPS5 RPS6 RSU1 RTF1 RTN4 RUFY1 S100A4 S100A6 SAMD4B SCARA5
SCD SCML2 SDC1 SEPTIN9 SERPINA2 SETD5 SETDB1 SH3KBP1 SHQ1 SIK3 SKA2 SKIC3 SLC1A5 SLC20A1 SLC22A23 SLC23A1 SLC2A13 SLC2A6 SLC38A9 SLC3A2 SLC7A11 SLC7A5 SLX4IP SMARCC1 SMARCC2
SMC4 SMIM44 SMOX SNRPD2 SNX8 SPECC1 SPIDR SPINT2 SREBF2 SRPK1 SSH2 STAT6 STK24 STK38 STX8 SUMF2 SUPT5H SUSD1 SYMPK SYNRG SYT1 TACC2 TACC3 TAF15 TALDO1
TAOK3 TAPBP TASP1 TBC1D14 TEAD1 TFAP2A THRB TIMM50 TKT TLK1 TLN1 TM7SF3 TMCC1 TMED10 TMEM120B TMEM248 TMSB4X TNFRSF10B TNPO1 TOP2A TOP6BL TP53I3 TPM2 TPM3 TPM4
TPR TRIM25 TRIR TRMT112 TSLIG1 TTLL10 TUBA1B TUBB TUBGCP3 TUFM TXN2 TXNRD1 UBA2 UBE2E2 UBE4A UBL4A UBR4 USP3 USP7 USP9X VAC14 VCL VDAC1 VDAC2 VPS72
VPS8 WBP1L WDPCP WDR26 WDR62 WNT7B WWC1 WWOX WWP2 WWTR1 XIAP XPO1 XRCC6 YBX3 YWHAQ ZBTB38 ZC3H13 ZC3H3 ZC3HAV1 ZCCHC7 ZFYVE9 ZKSCAN1 ZMYM4 ZNF609 ZNF704

Gene list: A549 FLLL32 1ΜM 72H
